# Cbfβ-Smmhc Affects Polycomb Repressive GSE128771 1

Organism: Homo sapiens
Source: Enrichr library RNAseq Automatic GEO Signatures Human
Set type: genes differentially expressed between conditions of a GEO RNA-seq study

Up-regulated or higher (250):
GRB10, TIMP3, NAXD, IRAK1, DDX11L2, ABHD11, POLR3K, GPATCH3, CERS1, DHCR7, AL034550.1, PAGR1, FOXL2NB, GMPPB, RP11-618I10.1, UFD1, DOLPP1, PEPD, FADS2, C11orf21, ELOVL6, PYCARD, EMC3-AS1, CCNQ, MRPS34,
PYCR3, PEDS1-UBE2V1, SLC19A1, COMMD7, GRPEL2, WDR90, CCDC124, SEPTIN5, CDH24, CACFD1, AC138969.4, MRPL12, RP11-1070B7.1, SLC39A14, MUL1, SLC27A4, ALDH16A1, CTC-435M10.3, PSENEN, IL33R, RP11-1415C14.3, TSPAN32, FBXO15, USP20, ABHD16B,
QPCTL, AKR1B1, TMEM205, NUS1, RSAD1, NR4A1, H2AX, CTU2, YKT6, PALM2AKAP2, SDF2L1, CHST12, DAG1, AGMAT, DYNLL1, LLGL2, FST, MATN1, LTB4R2, KPTN, LSM10, DUSP18, SHPK, FAM221A, GATA1,
GATA2, IQCE, P2RY2, SERINC5, EEF2KMT, SLC5A6, TOR3A, SMPD4, RAB8A, CRYBB2P1, EFCAB12, SAPCD2, GFI1B, PI4K2A, ZCWPW1, CDR2, CCDC144BP, FAM161A, SLC29A2, DPH3, AC026348.1, LDLR, SERHL2, RP11-717K11.2, MARS1,
RAB3D, ERVK3-1, FLRT2, KLF1, OGG1, RDH10, MIPEP, B3GAT3, PAK6, ENTPD1, CCR4, KMO, RP11-1305N21.3, PMVK, FOXRED1, HNRNPAB, SNTB1, NFYA, EIF5A, PSMB2, RAB3C, ZNF724, FADS1, SLC27A2, DDX12P,
SURF1, P2RX5-TAX1BP3, RP11-1198D22.1, PSMD11, NUP188, SPA17, TBC1D10A, BTNL9, MARS2, IL18R1, CLNK, MYH10, CDADC1, RAD51, RP11-435I10.4, POLR3B, STRIP2, DHFRP1, GINS2, GPS2, EMID1, STAR, CYP20A1, MRPL52, IZUMO2,
HRAS, TSNAX-DISC1, RITA1, ATIC, RPN1, EEF1E1, TRADD, UNC80, SMIM11, PROM2, TMEM222, ACOT7, TLCD1, NUTM2D, PSAT1, EPOR, SPDYA, PNKP, LA16C-431H6.6, SLC2A6, PDE1B, MAMDC4, CAD, DNMT3B, ZNF20,
HMBS, DRAP1, RECQL4, HMGCS1, MTRNR2L4, DBN1, CHD5, MRPL41, VCF2, AP000295.9, NUTM2B, CTPS1, SPNS3, BCL2L1, ZNF544, KDM8, MEX3B, XRCC3, PUSL1, SLC37A1, CDC20, LMO4, INO80B, ZNF77, GP1BB,
FNTB, MFAP3L, TAS2R30, PIK3R3, DHCR24, PDRG1, TUBB4B, CLSPN, SYP, RP11-619A10.1, RHEX, LOC102724594, LAT2, KLHL27, RPA1, PLA2G2C, NBPF6, PMS2P6, HDAC6, DUOX1, MARCHF1, SLC10A7, AMN, KIF18B, HGH1,
KPNA3, RUMY4, MICAL2, HYAL3, SLC39A3, FCGR1A, PPIF, NDUFS6, ABCB9, TIMM8A, YPEL1, TOMM40, TMEM158, TAGAP, LRRC59, CDC6, RPS2P46, GRWD1, PLXNC1, HBG2, BDH1, HOMER2P1, ALG14, AP003068.18, CNIH3

Down-regulated or lower (250):
ABCB1, ABCC1, AC010970.2, ACADS, ACBD5, ACCS, ADD3, ADGRA2, AHR, AL078584.1, AL592183.1, ANKRD20A11P, ANKRD20A5P, ANOS1, ANXA6, APOL3, ARAP2, ARHGAP27, ARHGEF3, ARRDC3, ARVCF, BAALC, BCL2L2-PABPN1, BEND5, BGLAP,
BIRC3, BORCS6, BSPRY, C1S, CACNA2D2, CALHM2, CASS4, CCDC169-SOHLH2, CCT6B, CD200, CD40, CD52, CD53, CD6, CD74, CD79B, CEACAM4, CEACAM6, CFAP44, CFP, CH17-258A22.4, CH17-39B16.1, CH17-8C20.5, CLUHP3, CNR2,
COL24A1, CPNE3, CRHBP, CRYBG1, CSRP2, CST3, CYP1A1, DDI2, DENND4C, DMXL2, DNASE1L1, DOCK4, DSE, DUSP22, DUSP3, DUSP4, DUSP6, DUXAP9, DYNLT5, DZIP3, EDIL3, EFNB1, EFNB2, EIF2S2P4, ENC1,
EPAS1, EPHA1, ERG, ETS2, EVI2A, EVPL, F11R, FBXW11, FGFR1, FKBP9, FLG2, FLNC, FLT4, FMO4, GCNT1, GJC2, GLE1, GLIPR1, GNG2, GPA33, GSN, GUSBP9, GYPC, HAVCR2, HEMGN,
HLA-DMA, HLA-DMB, HLA-DPA1, HLA-DQB1, HLA-DRB1, HOPX, ID2, IER5L, IFI16, IFIT2, IFITM1, IGHM, IL10RA, IL18, IL6ST, IRAK2, IRX3, JAG1, KCNJ5-AS1, KIRREL1, KLF15, LAYN, LOX, LPAR6, LRRC37A,
LRRC70, LTA4H, LYPLA1, MALL, MDFI, MDGA1, MEGF10, MELTF, MGAT3, MIEF2, MMP28, MPO, MTIF3, MTSS1, MYH11, MYLK2, MYO18A, NEK11, NEURL1B, NMRK1, NOG, NPHP3-ACAD11, NPTX2, NTSR1, OAS2,
OVOL1, PALD1, PANX1, PAQR6, PDE4B, PDZD11, PEX6, PGM2L1, PLA2G10, PLAU, PLXNA4, POLE, PPARG, PRICKLE1, PRKCH, PROCR, PROM1, PROSER2, PRR5L, PRRG3, PRX, PSD3, QPRT, RAB7B, RAPGEF3,
RASA4B, RBBP9, RD3, RHOBTB3, RMND1, RP11-163E9.2, RP11-244H3.4, RP11-325O24.5, RP11-497H16.5, RP11-598P20.5, RP11-61N20.3, RP11-864I4.1, RPL7P9, RPLP0P6, RXFP1, S100Z, SASH3, SCPEP1, SELL, SERINC2, SERTAD1, SGMS2, SH3TC1, SH3TC2, SHD,
SHF, SLC18A2, SLC2A5, SLC52A3, SMIM11B, SMIM24, SMIM3, SORL1, SPARC, SPIB, SPTAN1, ST18, STBD1, STK17B, STRA6, STS, STYK1, STYXL2, SV2B, SVOPL, SYT12, SYTL2, TBX18, TCN2, TENT5A,
TLR1, TMEM119, TMEM144, TMEM243, TMEM78, TMIGD2, TNFSF4, TNFSF8, TPSD1, TRIM3, TRIM69, TSGA10, TTC7A, TUBA5P, TXLNB, ULK4P2, UMODL1, VIM, WDFY1, WDR54, ZDHHC8BP, ZEB1, ZNF436, ZNF608, ZNF880

Study: GSE128771
